# Cohesin-Runx1 Synergistically Perturbs Looping GSE131581 3

Organism: Homo sapiens
Source: Enrichr library RNAseq Automatic GEO Signatures Human
Set type: genes differentially expressed between conditions of a GEO RNA-seq study

Up-regulated or higher (250):
ABCD1 AC004057.1 AC010970.2 ACAP3 ACTB ADAM8 ALYREF ANKRD30BL ANTKMT AP2S1 ARMH1 ATAD3B ATOX1 ATP5IF1 ATP5MC1 ATP5MC3 ATP5ME ATP5MF ATP5MG ATP5MJ ATP5PD ATP6V0E1 AURKAIP1 AZU1 BANF1
BOLA2B BRD8 BRMS1 BTF3 CCDC124 CCL4 CCNB1 CCNH CD70 CD74 CFAP119 CHCHD10 CKMT1A CKMT1B CKS2 CLC CLEC11A CLTB COMTD1 COPS9 COX4I1 COX5B COX6A1 COX6B1 COX7B
COX7C COX8A CTD-2192J16.22 CWC27 CYB5A DDT DDX39A DDX41 DHFR DNAJA1 DYNLL1 EBP ECSIT EDF1 EFHD2 EIF3CL EIF3K EIF5A EIF6 ENDOG ENG ERAP2 ETFB FAM193B FARSA
FKBP3 FKBP4 FTL GADD45GIP1 GALNT14 GAPT GLRX GPATCH4 GSTP1 GTF2IRD1 HIGD2A HINT1 HK3 HMGN2 HNRNPA0 HNRNPAB HNRNPH1 HSPA4 HSPA9 HSPB1 HSPE1 IMP3 ISOC2 LGALS9 LMNB1
LSM7 LUC7L MACROH2A1 MBD3 MCRIP2 MEA1 MICOS10 MIX23 MRPL12 MRPL20 MRPL21 MRPL22 MRPL27 MRPL4 MRPL41 MRPL47 MRPS24 MRPS27 MRPS34 MRPS5 MRPS7 MT-ATP6 MT-ATP8 MT-CO1 MT-CO2
MT-CO3 MT-CYB MT-ND1 MT-ND2 MT-ND3 MT-ND4 MT-ND5 MT-ND6 MT2A MTATP6P1 MTRNR2L1 MTRNR2L12 MTRNR2L8 MZB1 NDUFA13 NDUFA2 NDUFA3 NDUFA6 NDUFAB1 NDUFAF2 NDUFB2 NDUFB7 NDUFC1 NDUFS3 NDUFS4
NDUFS5 NDUFS7 NDUFS8 NDUFV1 NHP2 NME1 NME4 NOP16 NPIPB3 NPIPB5 NPM1 NREP NSA2 NUDC NUDCD2 PABPN1 PFDN1 PHB1 PITX1 PLPPR3 PNN POLE4 POLR2F PPIA PPIH
PPP1R14B PPP1R27 PPP2CA PRDX1 PRDX5 PRELID1 PRKAR1B PRMT1 PRTN3 PSMB10 PSMB3 PSMB4 PSMB6 PSMC3 PSMC4 PSME2 PTPRCAP PTTG1 QTRT1 RAB5IF RACK1 RANBP1 RASGRP2 RGS14 RNASE2
RNASEH2C RP11-231C14.4 RP11-392E22.9 RP11-423H2.1 RPL26L1 RPL35 RPLP1 RPS14 RPS23 RPS26 RUFY1 S100A4 S100A9 SAMD9L SCAND1 SEM1 SLC12A9 SLC75A1 SNRPB SNRPG SPG7 SREK1 STRA13 TAF9 TBCA
TIMM13 TIMM8B TMA7 TMEM259 TMSB10 TOMM40 TOMM5 TOMM6 TRIR TTC1 TUBB4B TUFM UBAC1 UBE2D2 UQCC2 UQCR10 UQCR11 UQCRB UQCRC1 UQCRH UQCRQ VAMP8 VDAC1 YBX1 ZNF692

Down-regulated or lower (250):
AARS1 ABCB10 ABLIM1 ACSL1 ADAM10 AFF2 AGAP7P AHNAK AHR AKNA ANKRD33B ANPEP ANTXR2 ANXA3 APLP2 ARAP3 ARHGAP19 ARHGAP26 ARL4C ASCC3 ASNS ATP11A ATP11B ATP13A3 ATP2B4
BCL2 BEX1 BSDC1 C6orf120 CABLES1 CACNA2D4 CALU CAPN2 CBS CCPG1 CD164 CD44 CD55 CD79A CDC40 CDC42EP3 CDC42SE1 CDC50A CDK6 CHPF CKB CLIC4 CPD CRYBG1 CSGALNACT2
CTDSP2 CTIF DDIT4 DNAJC10 DNAJC5 DOCK11 DYM EDEM1 EHBP1L1 EIF2A ELF1 ELOVL5 EMILIN2 EPB41L3 ESYT1 ETS1 FLNA FMNL1 FOSL2 FOXO3 FSTL5 FYN FYTTD1 GALNT1 GFPT1
GID8 GPT2 GSN HBS1L HECA HGF HIPK2 HPGD HSPA13 HYOU1 IARS1 IBTK IFI30 IGF2BP3 IGF2R IKZF1 IL17RA IL1RAP IMPACT INCENP INHBB ITGA4 ITGA6 ITGB2 ITM2C
ITPR1 JAG1 KDSR KIF21B KLF13 KSR1 LAT2 LGALS1 LMAN1 LMBRD2 LPIN2 MBP MCFD2 MDC1 ME2 MEX3C MIB1 MICAL1 MICAL2 MTHFD1L MTHFD2 MTMR12 MTMR6 MTO1 MYB
NAMPT NARS1 NCOA7 NDFIP2 NDRG1 NFATC1 NIBAN1 NIN NIPBL NLRC3 NOMO3 NOTCH2 NT5DC1 NUP155 NUS1 NXF3 OGFRL1 OSBPL1A OSBPL8 OXCT1 P4HA1 PALM2AKAP2 PAQR8 PCK2 PHF3
PHLDA1 PIK3CG PLP2 PLXND1 PMAIP1 PPP1R18 PRDM8 PREX1 PRKCA PRKCB PRR11 PSAT1 PSTPIP2 PTPRC PXK QKI RAB27A RAB31 RAB37 RAB43 RAB6A RALGAPA2 RB1 RBBP8 RETREG1
REV3L RFLNB RGS19 RIOK3 RNF125 RNF138 RNF24 RNMT ROCK1 RP11-872D17.8 RPS6KA2 RTN4RL2 RUNX2 S100P SEC24D SEC63 SEL1L SEL1L3 SERINC1 SERPINB8 SETD7 SH3BP2 SH3BP5 SKIL SLC1A4
SLC1A5 SLC2A3 SLC38A1 SLC39A6 SLC7A1 SLC7A11 SLCO4A1 SMAD2 SMARCC1 SMCHD1 SORL1 SPTBN1 SSR1 STAG2 STAT5B STC2 STOM STXBP5 TAB2 TACC1 TARS1 TBC1D4 TBC1D5 TGOLN2 TMEM154
TMX3 TMX4 TNFRSF1B TNIK TNRC18 TOR1AIP1 TPD52L2 TPM4 TRAF3IP2 TRIB3 TTYH3 TXNDC5 UFL1 UGGT1 VAT1 VIM VPS4B WWC2 XYLT1 ZFR ZNF24 ZNF516 ZNF664 ZNRF1 ZYX

Study: GSE131581
